Organism: Homo sapiens
Source: Harmonizome dataset Tahoe Therapeutics Tahoe 100M Perturbation Atlas
Set type: drug perturbation
Association: gene-drug perturbation associations by differential expression of gene following drug perturbation
Measurement: gene expression by RNA-seq

Increased expression (100):
SOD2, HSP90AB1, FN1, MYH9, DCBLD2, OGA, FNDC3B, ELL2, HSP90B1, MYOF, DST, TRIO, PDE10A, HSPA5, PLOD2, HIF1A, EEF1A1, SPTBN1, UBC, AHNAK, KDM3A, ZNF292, PHLDB2, NAV2, SPAG9,
NPM1, CUL4B, ARRDC3, RB1CC1, SMAD3, CANX, NAMPT, APLP2, SLC38A2, RBM39, STAT1, LDHA, USP9X, MXI1, ITGB1, LAMP2, PHF3, VCL, HNRNPU, EEF2, ARL6IP1, PPP1R15A, HUWE1, AHR, ANXA2,
GBE1, PJA2, PARP14, DLG1, PRELID2, NAP1L1, HNRNPA2B1, ANLN, SBF2, DYNC1H1, SDC4, APP, FOXO3, RPL14, DSCAM, RTN4, CSDE1, IQGAP1, ARFGEF2, PGK1, NCOA7, HELZ, GOLGB1, OPTN, CTNND1,
FLNB, MKI67, CEP250, EEF1G, YWHAE, ENO1, DDX3X, PLPP6, STAG2, KLF6, IFIT3, RPL4, ARFGEF3, FNIP1, EXT1, CD2AP, NEK7, VEGFA, RIGI, HIVEP2, ZNF608, CENPF, CRIM1, KLF7, UBA6

Decreased expression (100):
VIM IGFBP3 TMSB10 SPARC HLA-B GLIS3 IQCJ-SCHIP1 NDRG1 CDH13 FRMD4A EGR1 HMGA2 FTH1 PHLDA1 ADM PAPPA CTSD ZFP36L1 PLIN2 AGAP1 HMGA1 RPL35A TPT1 HLA-A ENO2
CLMP CD44 GAPDH ARL4C FTL RPS21 ARFGAP3 P4HB AKAP12 NAV1 SAMD3 UBE2E2 MARCKS ATRX AFF3 C3 RPL9 SOX5 TGFBI ZMYND8 INHBA GRIN2A CXCL8 GNB1 S100A9
KRT19 CITED2 COL6A1 IER3 ITGA3 TMEM132D BNC2 UGCG DIAPH2 IL1RAPL1 STC2 PFN1 TPM4 MT2A FRMPD4 ADAM12 SFRP1 IL6 RPL37A LSAMP ATF4 RPS23 ASTN2 EGFR EFNA5
SLC16A3 SLC43A3 RAI14 HILPDA RPS19 TIMP2 TMEM158 SOX4 ERGIC1 GSTO1 PTPN12 RPS14 FOXP1 ADAMTS12 LOC102724023 RPS10 RND3 SDK1 SEMA5A SLC38A1 CD63 ISG15 SCGB1D1 NRP1 RBM3

Gene list: L-Eflornithine (monohydrochloride)_SNU-423
L-Eflornithine (monohydrochloride) perturbation in SNU-423 cell line (Tahoe Therapeutics)
